Nrg1 Erbb4 Ketogenic Gabaergic GSE156687 1
Mus musculus, Enrichr library RNAseq Automatic GEO Signatures Mouse

Study: GSE156687
Set type: genes differentially expressed between conditions of a GEO RNA-seq study

Up-regulated or higher (250):
Snx10, Cacna1g, Slc5a5, Slc6a13, L1cam, Rab3c, Fxyd6, 2310022B05Rik, Ccn1, Sema4a, Arpp21, Ptgds, Wnt7b, Sema4g, Ntn5, Colec12, Caln1, Fibin, Sparc, Etv1, Kit, Rspo2, Elavl4, Nr2f2, Myadm,
Col6a2, Tbx18, Dcn, Grik1, Slit2, Pde11a, Alk, Myh7, Lbh, Syt5, Aebp1, Krt77, Calb2, Ano2, Stk32b, Htr3a, Serpini1, Grm8, Parm1, Camk2n2, Arnt2, Maged2, Syt17, Lgi2, Sst,
Slc35f1, Htr5a, Hmgcs2, Kctd8, Grin3a, Tmem91, Plxnc1, Dzank1, Spock2, Fmod, Slc4a3, Col25a1, Cmbl, Lefty2, Krt2, Idh1, Camk2d, Garnl3, Dpp10, Tpm2, Sstr1, Wnt4, Adgra1, Syt6, Bmp3,
Mpzl2, Abtb3, Kcnt1, Cadps2, Hcar1, Efnb2, Serpind1, Zfp941, Arl4c, Ldb2, Negr1, Gnl3l, Col1a2, Pde9a, Col9a2, Tox, Gap43, Pnma2, Ppp2r2b, Cdkl4, Ptprt, Kcnip3, Alcam, Nrsn2, Timp2,
Gria4, Omd, Pnck, Slc25a18, Unc13c, Resp18, Cit, Sdc3, Blcap, Igsf21, Sncb, Fstl1, Cadm1, Il13ra1, B630019K06Rik, Tenm2, Ly6h, Tenm1, F13a1, Arhgap29, Hrh3, Satb1, Cdh13, Slc7a11, Tspan9,
Amz1, Fam81a, Otof, Slc22a8, Nxph3, Grem2, Wdr6, Rxrg, Pde1a, Prdm6, Met, Map2, Rpl37rt, Cmtm4, Anxa11, Lnx1, Cobl, Chl1, Tcerg1l, Tgfb1i1, Agt, Kcnj16, Grin2d, Kirrel3, Megf11,
Pgrmc1, Adra1a, Sik1, Rps4l, Ccn3, Doc2a, Scn9a, Ap1m2, Slc6a7, Dpysl3, Grp, Nxph1, Tenm4, Hpcal4, Rbms3, Slc25a34, Aldh1a2, Crabp2, Cav2, Pcdh7, Lyz2, Gda, Hcn1, Slc6a20a, Dnm3,
Sox5, Cyp46a1, Gm9794, Rasal1, Rftn1, Cgref1, Sphk1, Akap12, Fgf11, Arhgap33, Lzts1, Fbln5, Scml4, Npbwr1, Adcy8, C2cd4c, Zcchc12, mt-Nd4l, Greb1l, Nnat, Wnt6, Plppr3, Trpc7, Mfge8, Hap1,
Frmpd3, Adamts2, Mboat7, Cxxc4, Stab1, Crtac1, Slc13a3, Basp1, Ntm, Ppm1m, Atp2b4, Camk1, Smoc1, Crym, 6430548M08Rik, Meis2, Gabra3, H2-Q1, Rbp4, Plxna3, Vtn, Dusp26, Cdk18, Tmx4, Fgf12,
Nap1l5, Zwint, S100a10, Samd14, Rap1gap2, Cacna2d2, Cntnap4, Slc32a1, Olfm2, Celf4, Cnr1, Slc22a6, Cntnap3, Grk3, Nos1, Necab1, Mtss1, Necab2, Rpl36a-ps2, Eya2, Cpne7, Rit2, Fezf2, Col5a1, Olfml2a

Down-regulated or lower (249):
Abcc8, Abr, Abracl, Acan, Actr3b, Adamts4, Adcy1, Adcy9, Ahcyl2, Ampd2, Anxa11, Arhgap12, Arhgap23, Arhgap39, Arhgef17, Arhgef2, Arpc2, Asphd2, Atf6, Atp2b1, Atp2b2, Baiap2, Bcl11b, Bcor, Bmp1,
Bok, Brinp1, Btbd9, C2cd4b, Cabp7, Cachd1, Cacna1a, Hpca, Cacna1h, Cacng8, Cadm2, Camk1d, Camk2a, Camk2b, Camkk1, Camta2, Ccdc3, Ccp110, Cd109, Cd59a, Cdh24, Cdk19, Cebpa, Cebpb, Chgb, Chn1,
Chrm3, Cldn11, Clmp, Cnih2, Cnksr2, Cntn2, Cracdl, Crlf1, Crtc1, Dagla, Dbndd2, Dclk3, Dgkh, Dgki, Dgkz, Dhx33, Dlg3, Dnah9, Dot1l, Dsp, Dusp4, Enc1, Enpp2, Epha10, Epha4,
Epha6, Epha7, Epn2, Ermn, Ermp1, Ezr, Faah, Fam163b, Fam53b, Foxk1, Frrs1l, Fstl4, Fth1, Galnt17, Git1, Gm20605, Gm28437, Gprc5b, Grin2a, Gse1, Homer2, Homer3, Il16, Inf2, Inka2,
Ippk, Iqgap2, Ism1, Itga7, Jph3, Kalrn, Kbtbd11, Kcnab1, Kcnab2, Kcnc3, Kcnd2, Kcnj6, Kcnk1, Kcnq3, Kcns2, Kctd1, Kif13b, Kif1c, Klf13, Klhl2, Klk10, Lats2, Lct, Lingo3, Lrrc10b,
Magi2, Mal, Map3k15, Map3k3, Map4, Map7, Mast3, Mgll, Mkx, Mobp, Mtcl1, Myrf, Napa, Ncdn, Nckap1, Ncoa3, Nell2, Neurod2, Neurod6, Nmt1, Npas4, Nptx1, Nr3c2, Orai2, Osbp2,
Pgbd5, Pip5k1a, Pip5k1b, Pitpnm2, Pla2g2f, Plcl1, Plekha2, Plekhb1, Plekhg5, Plekhh1, Plk2, Plxna4, Ppp1cc, Ppp1ccb, Ppp1r16b, Ppp1r1a, Ppp3ca, Ppp3r1, Mbp, Prickle2, Prkca, Prkcd, Prkce, Prodh, Prox1,
Psd, Ptgs2, Ptk2b, Ptpn11, Ptpn3, Pwwp2b, Rasd2, Rasgrp1, Rbfox1, Rcan1, Rcc2, Rflnb, Rgs14, Rimbp2, Rnf13, Robo2, Rph3a, Ryr2, Sacs, Sart3, Sbf1, Scn3b, Scn4b, Scn8a, Sec14l1,
Secisbp2l, Sema5a, Sema7a, Septin4, Serinc2, Sesn1, Sipa1l3, Slc24a2, Slc44a1, Slc7a14, Slc8a2, Slit1, Smpd3, Sorl1, Sort1, Sox10, Spart, Spata13, Spsb1, Sptb, Sptbn2, Stim2, Strip2, Syndig1, Syt7,
Tanc1, Tecpr1, Tfdp2, Them6, Tle1, Tmem108, Tprn, Trak2, Trf, Trhde, Trim2, Trp73, Tspan2, Tspan5, Ttr, Ugt8a, Vps13c, Wipf3, Zbtb18, Zbtb20, Zfhx4, Zfp609, Zfpm1
